# MGS1443 Murine quad age11to12mo v age2to3mo GSE33931

Organism: Mus musculus
Source: Enrichr library SysMyo Muscle Gene Sets
Set type: genes differentially expressed in disease samples or models against controls
Resource: http://sys-myo.rhcloud.com/

Up-regulated or higher (15):
- Amy1 (amylase 1, salivary)
- Blvrb (biliverdin reductase B)
- Eif5b (eukaryotic translation initiation factor 5B)
- Gm11266 (predicted gene 11266)
- H2-Q6 (histocompatibility 2, Q region locus 6)
- Hddc3 (HD domain containing 3)
- Map7 (microtubule-associated protein 7)
- Ngrn (neugrin, neurite outgrowth associated)
- Pink1 (PTEN induced putative kinase 1)
- Pkp2 (plakophilin 2)
- Psmg4 (proteasome (prosome, macropain) assembly chaperone 4)
- Sncg (synuclein, gamma)
- Snrpa1 (small nuclear ribonucleoprotein polypeptide A')
- Wdfy1 (WD repeat and FYVE domain containing 1)
- Zc3h6 (zinc finger CCCH type containing 6)

Study: GSE33931
